Cell-essential genes in HT-1197
Homo sapiens, BioGRID ORCS

To identify gene hits at an FDR < 0.05, ORCS estimated FDRs for the CERES Avana dataset using customized gold-standard positive and negative sets of genes. The custom positive set included genes essential in at least 90% of cell lines in both the CERES Avana dataset (PMID:29083409) and the 10 lines included in Bertomeu et al. (PMID:29038160). The custom negative set included genes essential in zero cell lines from one of the two datasets and in <=10% of the other dataset.

Cells: HT-1197 (Urinary Bladder Cancer Cell Line)
Setup: Timecourse, 21 Days
Phenotype: cell proliferation
Library: Avana (CRISPRn, knockout, Cas9)
Format: Pool, negative selection
Genes scored: 17670
Analysis: CERES
Hit criterion: Score.2 (FDR) < 0.05
Study: Meyers RM (2017), PMID 29083409

Hits (1858):
H3C15, RAN, BUB3, POLR2L, TXNL4A, RPL4, TBC1D3C, WDR82, SS18L2, EEF2, RPP21, RPL32, GINS2, RPL12, POLR2I, POLR1C, MYC, PSMD7, ZNHIT2, WEE1, THAP1, DONSON, POLR2J, FAU, SNRPD1,
PSMA3, FARSB, CHAF1B, LONP1, PCNA, TAMM41, SARS1, CDC27, SPC24, PSMB6, SNRNP200, FBL, RNGTT, SCAP, CTCF, MED30, HSPE1, RUVBL1, GEMIN5, AFG2B, RBM25, SF3A1, CDC5L, YARS2, RPS20,
NCAPG, CDCA8, KPNB1, CDC16, VPS25, POLR3H, SNRPE, ZMAT2, DUT, COPS6, NOL9, VHL, SMU1, PSMA6, PPP1R12A, NIP7, DPAGT1, TRMT112, RPS29, SNRPF, RPL23, RPL37, POP5, RPS9, NCBP2,
TARS1, RPL14, SRSF7, GTF3A, LUC7L3, PRPF38B, SBDS, SNRPA1, SUPT6H, ZBTB11, CIAO3, LSM2, CDC45, KIF11, PPWD1, SF3B5, MMS22L, CCT3, PSMD14, CRKL, SRP14, EXOSC8, RPS13, RPS16, RPS6,
NEDD1, DHX33, CHMP6, KIF23, DDB1, MED11, NOL10, PSMB3, RPA1, SF3A2, RPL27, URB1, RPL8, RPS11, SRBD1, RPAIN, MED8, PSMA1, CDK1, ELP5, CENPW, DYNLRB1, POLE2, DNAJC17, PSMB5,
SYS1, RPL9, CPSF4, CRNKL1, MARS2, BUB1B, CRCP, RPL35, PLA2G10, ANKLE2, DAD1, COPB1, PUF60, DDX49, RPL36, PPP1R2, RPL19, INTS3, EIF3A, BUD31, SFPQ, CLNS1A, WDR43, CDK7, POLR3K,
POLR3A, CENATAC, GSPT1, RSL24D1, SNAPC5, CDC123, DHX37, EIF2S1, PSMA7, CFAP298, RRM2, ESPL1, WDR74, CDC20, RPAP1, MAK16, POLR3B, RPS8, VCP, USP7, HEATR1, RACK1, AIRIM, NUDT21, RFC3,
SMG6, ATP6V1F, WDR75, SNAPC1, POLR1F, METTL16, SF3B4, CYC1, MCM7, TOMM40, XPO1, DBR1, PSMD6, CDC23, RPS27A, HNRNPH1, MRPL57, INTS6, ST20-MTHFS, RPLP2, RUVBL2, UTP15, DTL, HNRNPC, RGPD6,
NELFB, LTO1, SNRNP70, CNOT3, RNPC3, PCBP1, UTP4, DNM2, UTP20, DDX56, YJU2, SRSF2, RPA2, TUBGCP2, TBCB, SRSF3, CDT1, RPL18, LRR1, RRP15, WDR18, RPS14, INTS11, TRRAP, EIF3B,
EIF3E, NUP43, TAF5, PMPCB, PSMD4, THOC1, PRPF8, POLR2B, AARS1, AK6, BARD1, PHF5A, YKT6, TRIAP1, SNAPC2, RAD21, RAD9A, WDR77, MIS18BP1, RBM8A, PRPF19, FIP1L1, ARL2, RPS19, DCTN6,
EIF3G, RPS28, PSMA4, SAP30BP, NDC80, IARS2, ELP3, POLR2H, HINFP, ATP6V0C, CLTC, PDRG1, HYPK, POLR2D, RPS24, NOC3L, HNRNPK, RPN1, CKAP5, LRPPRC, TOMM22, UBE2M, WDR5, PAK1IP1, PSMG4,
PAFAH1B1, SEC13, SENP6, NOP16, YARS1, RAD51, RPS3A, COPA, NUP133, KTI12, ATP6V1A, PAM16, INTS9, TBC1D3H, SNAPC3, PSMC5, KIF18A, BYSL, ZPR1, GTF2A2, NARS1, HAUS1, SDE2, FCF1, GUK1,
RPL27A, PSMA2, TMED7, ETF1, EXOSC4, PDCD11, MASTL, TAF6, DYNC1H1, MDN1, TOP2A, MIS18A, YRDC, PSMB4, PRPF3, CEP43, HSPD1, POLR2E, CDC42, NOP2, GPN3, LYRM4, HAUS6, POLR2A, MCM5,
SMG1, IMP3, SNRPD2, PRPF38A, ANAPC11, RBM39, NCAPD3, MRPL21, EIF3F, NIFK, CPSF1, ERH, PTPN23, POLD3, BRF2, U2AF2, XAB2, CHERP, MTBP, WBP11, SSU72, CIAO1, POLR2C, BUD23, CDC6,
CAPZB, PABPN1, SNW1, ELP6, PSMG3, PWP2, RPL15, UBL5, PELO, SNRPB, NFS1, TRAPPC1, PFDN6, THOC3, POLR1A, RAE1, RPS2, AFG3L2, ORC6, TANGO6, RNF168, PSMC3, TUT1, DDX55, RPL7,
RPS3, BRIX1, CCT4, PCBP2, RRN3, DHPS, NOP56, PMPCA, TUBB, VMA22, ATP1A1, NVL, ZMAT5, TAF1C, SNRNP25, XRN2, CENPK, PRMT5, SOD1, POP7, MTREX, MPHOSPH10, POLR1B, PDCD2, PSMA5,
EXOSC6, COPB2, GTPBP4, LSM7, BMS1, NAA15, AHCTF1, SUPT5H, RABGGTA, EIF6, ARMC7, TCP1, COPS5, NUF2, SF1, ALG2, PSMD3, MRPL16, MRPL33, SMN2, IK, TINF2, SAE1, XRCC6, CENPA,
TSR1, PELP1, GINS3, PPP1R15B, ARIH1, EIF2B3, EIF3H, RPL7A, PLK1, GNL2, SF3B1, DDX10, CWC22, TFB2M, CHORDC1, ELP1, COX7C, TXN, NEDD8, DSN1, EIF4A3, MRPS11, RPL11, SNRPC, FMC1-LUC7L2,
RARS2, H3C13, NOL6, PHB1, IARS1, PRPF6, OR4F4, RNPS1, SNRNP27, KRR1, FNTB, DDX42, PFDN2, POLR1H, RRS1, DHX8, ANKRD20A2P, DDX54, NOC4L, MRPL4, NSMCE3, TBCA, ZNF830, HSPA5, UPF1,
UTP3, PRELID1, CTR9, HARS1, MED1, SMC4, SMC3, UBE2N, EXOSC10, RPL23A, CARS1, CCNA2, SEC61A1, MED6, KARS1, GPN2, CDCA5, SLU7, PMF1, SSRP1, RRP12, EBNA1BP2, RBM17, NOP14, TAF8,
WDR12, NSMCE1, RSL1D1, GPN1, CPSF2, RPS25, ATP5ME, COG3, RPP40, RPS17, GTF2B, TSC22D2, SUPV3L1, SRFBP1, COPG1, ATP5MF, DYNC1I2, QARS1, SPC25, RPL13, VARS1, RPL18A, UBTF, NOP10, TRAPPC11,
FAM86B1, ANAPC4, GRPEL1, RPL5, MRPS21, EIF4A1, RPP30, ANLN, SPOUT1, GINS1, MFAP1, MRPL17, TRAPPC3, TICRR, CIAPIN1, CCNH, CMTR1, PPP4R2, WDR7, RFC2, HAUS5, EIF3CL, LETM1, ALG11, ROMO1,
EEF1G, TSEN2, EIF3D, SLC7A6OS, EPRS1, ACTL6A, ATP5F1D, EEF1A1, USP36, PRPF31, GARS1, RPS27, CDC7, LSM6, H2BC11, CACTIN, VPS51, INTS4, SASS6, RPL31, TMA16, NUP88, GPS1, YBX1, RPLP0,
ACTR2, RPS12, PRRC2A, NMD3, NDUFB6, CSE1L, PPP4C, SUGP1, RCC1, PPA1, KRI1, MRPS34, AARS2, YAP1, TRNT1, PPP2CA, RPL24, ZNF407, CIAO2B, PTCD3, HSPA9, LSM8, ECD, FBXO5, POLE,
MMS19, MRPL10, NDUFB10, HDAC3, ABCE1, NUP93, TRAPPC4, TAF10, CHAF1A, SMARCB1, EP400, RPS18, PRIM1, MCM2, NSF, DDX21, NOL7, SRRM1, NAT10, ELOB, DDX27, BIRC5, MSTO1, WDR3, PRC1,
RPS15A, VPS41, NDUFAF8, NFYC, NOB1, RAD51D, UBA2, NUP85, CCDC174, THOC7, ISY1, RTTN, MRPS24, SRSF11, EXOSC7, NCAPG2, RBM19, PTPA, OSGEP, CHMP2A, DDX11, URI1, PLK4, FERMT2, IPO9,
RBM22, NDUFB4, VIRMA, CCNB1, CCDC86, CUL1, SYMPK, NOP9, PSMC2, TPR, CCAR1, GEMIN4, U2AF1, CCT2, COX11, HARS2, MRPS23, UBE2D3, CENPN, POLR2G, NCBP1, CDK9, TTI2, TOE1, TIMELESS,
CHCHD4, RPS15, BOP1, GGPS1, CEP192, ATP5PB, DNM1L, GTF2F2, TTI1, LSG1, PPP2R1A, RPP14, SMNDC1, POLD1, RFT1, BDP1, PSMD11, ATP2A2, NOP58, COPS3, MTOR, NUS1, PFDN1, SMC2, ATP6V1G1,
WDR46, SRSF1, COQ4, ZFC3H1, EIF1AD, MRPL43, HNRNPU, DDX23, EIF3I, TPX2, NAA50, STRAP, DDX41, TIMM10, RIOK2, CSNK2B, PSMD1, CHEK1, MRPS18B, SF3B3, DENR, BRF1, COPE, KNTC1, MTRF1L,
SFSWAP, SUPT16H, MED19, PCF11, MARS1, AURKA, COX5B, COA7, TUBG1, RPL3, BRCA2, TONSL, KANSL3, PCID2, PSMD13, RNMT, ANAPC2, PHF12, CHMP5, NACA, TNPO3, KIN, XRCC3, INCENP, FXN,
TUBGCP5, ATP6V1B2, FOXD4, DHX15, ZNF574, FEN1, ZBTB35, IPO7, RAB6A, USPL1, EIF2B4, POLR2K, MRPS31, AURKB, RBM28, NPLOC4, RBBP8, ILF2, RPSA, RPL6, UBA3, DTYMK, MRPL41, EFTUD2, DCTN5,
NAE1, CHD4, NUTF2, MRPL38, MRGBP, MAD2L2, EARS2, METTL14, PAXBP1, MED4, LSM3, TTC1, GEMIN6, MED26, CAP1, MNAT1, RACGAP1, GLRX5, INTS5, RBM48, H2AC20, AKIRIN2, EIF5, TRAIP, TTF2,
SNRPD3, MRPS9, MTPAP, MRPL49, SBNO1, PSMD2, UTP23, YY1, TARDBP, TMED2, C19orf53, TFAM, UBA5, DDX47, HAUS4, PPP1R8, RPS5, TRAPPC8, USP5, PSMC6, DRG1, MRPS14, RRM1, CDK2, THOC5,
ESS2, CTDP1, PRPF4, SLC25A3, BUD13, HAUS8, ELOA3BP, KDM2A, KRABD5, TOP3A, IMP4, CDAN1, TBCC, SNUPN, USP8, NUP205, MRTO4, EEF1B2, VMP1, KATNB1, RPL10A, NUDC, NUP107, SKP2, WNK1,
OIP5, RABGGTB, DR1, MRPS16, CTDSPL2, INTS7, ALDOA, EEF2KMT, CDC40, EMC7, XPO5, EIF3M, CENPT, TMEM258, GRWD1, NXF1, SHQ1, ARF1, MRPL18, RPN2, MRPL53, SAP18, RPL34, PRMT1, MED9,
DNAJC9, GTF2H4, PKM, COPS2, EIF4E, PPAN, MRPL39, UBR4, ECT2, SQLE, BRD4, SNRPG, WDR55, TIMMDC1, CMPK1, SOD2, PTPMT1, EWSR1, SCFD1, WARS1, RPTOR, SF3A3, NCAPH, PSMG2, ADAT2,
RPL37A, POLA2, EIF5A, CYCS, FNTA, ELL, CCND1, SON, ZNG1C, ANAPC15, CASC3, EMC3, DPH3, NUBP2, TICAM2, DDX51, SP2, TIMM44, UBC, CTNNBL1, MRPS27, NMT1, ATP6V0B, TAF1B, PNKP,
RANGAP1, RPL38, RBBP5, CHP1, RPL41, UPF2, ARCN1, MRPL27, BANP, NRBP1, ACTR6, TPT1, SIN3A, DARS1, RGP1, UBR5, MYBBP1A, GFM1, SNU13, NAF1, CDC37, COQ2, STIL, GFER, ICE2,
TEX10, KAT8, BORA, CHCHD1, STX5, EXOC4, HYOU1, ANAPC1, POLR3F, GAR1, SART1, MRPL32, GTF2E1, ATF4, PABPC1, UFM1, RMP64, ZNHIT3, COPZ1, MRPS5, METTL3, CSTF1, UROD, SKIC8, COG1,
ARPC4, DDOST, PSMD12, CLP1, METTL1, RBBP4, DNAAF10, EIF2B2, RICTOR, GOLGA8K, BCLAF1, INTS1, TIPIN, OSTC, TTC27, ZBTB17, NPIPA1, ACTR1A, SNF8, WDHD1, TAF5L, SRP54, USP37, WDR83, SRP72,
ZC3H8, NUDT4, PLRG1, PPA2, PI4KA, ATP5F1E, NSA2, MLST8, RTCB, SRP19, STARD7, SRSF10, NFKBIE, NDUFS3, PES1, RBAK-RBAKDN, SPTSSA, CCDC59, RPAP2, RTF2, SRRT, MRPS6, CARS2, ZNG1B, RPA3,
OTOP1, H2AZ1, DCLRE1B, ARGLU1, NDUFAF7, PAF1, RPL26, CDIPT, COX10, UBE4B, KRTAP4-2, COPS8, POLR3E, NDUFA5, GOSR2, RPL17, BRD2, PSMG1, PET117, ERCC2, NDUFS2, EXOSC1, UQCRC2, CNOT1, PAGR1,
WDR70, SLC39A7, CSTF3, EXOSC5, NAA25, VPS18, NHLRC2, SETD1A, UQCR10, MDM2, COPS4, UFD1, NDUFA8, SF3B2, KDSR, LTV1, ANAPC13, SGF29, PRELID3B, SNIP1, GOLGA6L1, RIOK1, ALG14, SACM1L, ZCRB1,
PKMYT1, TSEN54, MIPEP, ISCA2, GGTLC2, UQCRB, PARD3, SRPRB, DMAP1, LCE1C, MRPL12, AQR, KCMF1, DNAJC8, EIF4G1, CFDP1, RIC1, CRLS1, MRPL15, SEPHS2, SARNP, SART3, LINC02875, MTRNR2L8, MEPCE,
BUB1, TGS1, PPIE, CINP, CTU2, EIF4G2, ILF3, EIF3J, RINT1, NPEPPS, PTK2, GLE1, MRPL40, PPP4R3A, HJURP, CYP27B1, CCT6A, PPP6C, POLR2F, NUMA1, UTP11, PSTK, ATRIP, RBBP6, TAF7,
DDX18, CDK11A, AQP7, GTF2H2C, GTF2E2, IFITM3, VPS13D, SETDB1, NBPF11, NIPBL, ACTR8, TBCD, KMT2D, U2SURP, ATR, NUP153, TAF2, DCTN3, ELP2, RPLP1, YAE1, CXXC1, WDR1, PSMF1, RBM34,
HDAC7, HNRNPM, GRSF1, RPL7L1, ELAC2, TEDC1, BCAR1, UFL1, SRP68, TUBGCP3, MRPL19, TLN1, CTNNB1, PHB2, TIMM13, NDUFAF3, SEH1L, TBL3, NLE1, BANF1, EFL1, NOM1, ALG1, CUL2, CENPE,
SNRNP40, RPS7, TOPBP1, CSDE1, HMGCS1, WDR48, SUDS3, SETD2, POLR1E, PSMB2, SMG5, PGS1, YEATS4, SEM1, RRP7A, MRPL14, LCMT1, MED18, URM1, GEMIN7, SPCS3, THG1L, BAP1, MED21, POLR3D,
MST1, MRPL1, RAD17, LARS1, MTRFR, PHAX, PDAP1, MRPL55, PRPF40A, MRPL44, PPIA, NOC2L, CEP152, SRSF6, EXOSC3, ZC3H18, ISCU, NR2C2AP, KANSL2, RANBP2, GSTT2B, DRAP1, NRDE2, COG8, PARS2,
ATP5F1C, COG2, XRCC5, ATP6V1E1, SEC61G, NHP2, ORC1, PPP1R10, SLC25A26, CENPH, ACTR10, RBM15, UQCRFS1, C1QBP, LINC03124, AATF, PEX1, NDUFS8, SRP9, ARV1, HAUS3, CNIH4, EMC1, DDX46, FOXRED1,
SMARCE1, GAPDH, HSF1, RPL28, IPO13, PPME1, TIMM29, FNBP4, HUS1, NUP98, IPO11, ZNF593, EIF4B, MRPS22, YJU2B, TPI1, NDUFAF4, TCERG1, ZNF492, PGAM1, SRRM2, EIF2S2, SLC25A37, XRCC2, DIS3,
CENPX, TP53RK, TSEN34, MRM2, FANCM, SRCAP, DDX24, SNRNP35, UTP25, PPARG, DPY30, GABPA, DHDDS, RMI1, NRF1, COA6, DPH6, LIN7C, CWF19L2, MRPL35, HSPE1-MOB4, RBM42, PPARGC1B, PFDN5, STON1-GTF2A1L,
MKRN1, CDC26, ESF1, MZT1, NDUFB7, LAMTOR2, ING3, YPEL5, NOTCH2NLA, PPIL2, COX18, TRAPPC5, PABIR1, DDX20, NDOR1, PIK3CA, AFG2A, MALSU1, CFD, MED17, GBF1, PBRM1, MRPL9, TARS2, HAPSTR1,
NBPF15, KNL1, CPSF3, PPP1CB, DHX9, MAD2L1, ATL2, MRPS18A, RNF4, DCTN2, EIF1, CFAP20, FAM25G, NAPA, MCMBP, MCM4, TERF2, PRORP, PALB2, SGO1, ABCF1, MIS12, GCSH, SEC63, SNAP23,
HAMP, DOHH, NDUFB8, ZACN, ZNF676, MICOS10, WDR4, TTC4, TEN1, TUBGCP4, ANAPC5, PDSS2, VARS2, ABHD11, NDUFAF1, NPAT, RAC1, PRKRA, ZNF816-ZNF321P, CDK6, URB2, DUSP11, EXOC3, MVK, TUBGCP6,
RUMY2, CHMP3, ZNF559, HNRNPL, SAP130, HIRA, SLC30A9, PIK3C3, SIGLEC14, MVD, MRPL34, GJA3, CCNL1, RPAP3, FANCF, PPP1R11, NUP62, NEMF, MRPS7, H4C15, FTSJ3, NDUFC1, RPUSD3, MRPL22, GNB1L,
NOP53, ACSL3, SYF2, LRRC37A3, NUCLEOLIN, PFDN4, PTMA, GINS4, BOLA2, KANSL1, NOLC1, GCN1, ENO1, LSM4, TIPRL, LAMTOR3, CCDC51, MT2A, PIGS, SDHD, AHCY, MRPL28, NDUFS5, NOL8, PYURF,
DMAC1, COX15, NDUFA2, NDUFAB1, VMA12, MFN2, PPIL1, OPA1, NASP, CEBPZ, CYB5R4, PAXIP1, TRIP13, RBMXL1, ULBP3, TSPYL5, MAX, NUP160, LSM11, NFYB, SARS2, TEFM, RPS23, CPSF6, UBE2I,
FAM219A, ATN1, RSRC2, SMG7, COX17, NDUFA11, PSMD8, SCD, BRCA1, METTL17, TYW1B, ARHGEF7, DHX36, POLQ, NUP35, POLG2, TCOF1, MRPS35, MRPL45, PIGX, PYROXD1, TIMM22, RCC1L, YEATS2, DHX16,
NUP214, PWP1, MOCS3, ABT1, TIMM23, PDPK1, MBTPS1, HECTD1, GNL3, ZNF687, SEPSECS, H2BC13, HEMK2, MRPL37, NUDCD3, MANF, JAZF1, UQCC1, POLD2, PPP2R2A, NOL12, PREB, RPS19BP1, GMNN, UBAP1,
RPRD1B, PEX19, PPP1R7, PSME1, DNTTIP2, MRPS30, GOLGA6A, NT5C3A, SLC39A10, COX5A, INO80, OR11H1, RBM14, RRP9, DDX19A, RPE65, TXNRD1, ADGRE2, E2F6, ELOVL1, NDUFB9, CCT8, CYP2A13, CHMP4B, SPRTN,
EXOC8, WDR54, DHX38, PPIH, PDCD5, NR0B2, DNAJA3, UQCRH, EPC2, KRTAP5-7, LSM5, RABIF, NEDD9, RNF181, KIF2C, TMEM127, INS, KRAS, CLSPN, PDCD7, C1QTNF4, KLHL11, GET1, TRA2B, TFAP2C,
MCM3AP, KHDRBS1, FBXW11, ARL4D, PPRC1, CSH2, DOLK, PCYT1A, PRKCI, PARD6B, CRIPTO, GATC, OR4F21, INTS14, BRD8, LENG8, JMJD6, MRPS26, GATAD2A, FAM133B, NDE1, RSAD1, H2AC12, DDN, SETD5,
NSD1, PSPC1, IQCC, ABHD17A, TVP23C, MTERF4, EEF1E1, DIMT1, FDPS, EP300, DIS3L, RMND1, PNO1, CDC73, NDUFV2, TSFM, IMPDH2, ANKRD49, DEXI, CENPF, SCO1, POLR3C, NXT1, ZNF273, SGCE,
ATP5F1B, ARMC5, WDR25, PARN, NDUFB2, UQCC2, C1D, ZDHHC7, C3orf38, SLC35B1, VPS33A, KRT8, REV3L, GTF3C5, IPO5, WASHC3, FCGR1BP, USE1, KDM8, XXYLT1, COPS9, CRIPT, UNC50, ADRM1, SEC16A,
RNASEH2C, ZNF207, GAB2, TSG101, PPP2R3C, TBCE, FOXD4L6, MRPS12, ACTB, GTF2H2, LARS2, PC, TECR, ANKRD31, MED31, CTSF, RBM4, RPUSD4, NDUFA10, DNAJC11, RTRAF, MCRS1, MCM6, KAT5, NPIPA5,
POTEG, SLC1A5, CEP97, CLPP, FDXR, MED29, TFDP1, CNOT2, PLGLB2, UQCRQ, YPEL1, CTXN1, RAB11A, NCAPD2, WBP1L, BCAS2, CXCL14, TEAD3, COQ5, EIF3L, USP10, CLASRP, H2BC21, GTF2H1, EFNA2,
ASB6, PRPF18, KLF4, DYRK1A, ISG20L2, RAB10, RXRA, TMEM242, EXO1, PSMB7, DDX6, MYADM, SMCHD1, KATNA1, STAT5A, C9orf78, NSL1, GMPPB, ZFP36L2, FDFT1, TTK, SLC35A5, DYNLL1, LIN54, SURF6,
NBAS, MRPL46, TIMM17A, DDRGK1, MBD3, H2BC18, IRS2, HSP90B1, STIMATE-MUSTN1, MED28, PTBP1, F2, NCKAP1, NAA20, NKAPD1, KIFC2, PGPEP1, PRDM10, TFIP11, USF2, TWNK, ATXN7L3, CPLANE2, MON2, C17orf75,
BCS1L, ZNF236, MYBL2, ZW10, SPDYE2, ACD, GTF2A1, MUS81, TFAP2E, CHD1, POT1, FANCG, RNF20, MRPL36, RTF1, SDAD1, DDA1, ARSA, ALYREF, ORC4, SEPHS1, ICE1, CCT7, POP1, UQCRC1,
GATA3, RAD51C, ARPC3, TACC3, CCDC78, FAM120A2P, EAF1, CFL1, SETD1B, FIBP, LAMTOR4, TRIM9, UBE2S, FBXO28, SDHAF2, RFX6, ZFAND5, COX20, NSUN4, RPF1, PXN, PPIL4, RARS1, TERF1, PSMD9,
TAF6L, FLII, ITGB1, RIF1, HSCB, NAPG, ZNF253, BCL2L1, TESK1, TADA1, SCAND1, KCNMB4, UCHL5, HEXIM1, RBM27, STX18, MXRA7, CEP131, MAGOH, TFRC, HMGCR, DBF4, GABPB1, ZSWIM7, CERS2,
RPF2, FRG2, MRPS28, DCST1, EIF2B5, MAU2, UBA52, PDE4DIP, MPV17L2, EXOSC2, METAP1, MED22, DNAJA1, DNAAF5, GTF3C1, PI4KB, RNF40, BRK1, DPM3, MRPL23, SLC4A5, SKA3, HNRNPR, HNRNPD, MTCH1,
KIF20A, DPM2, SPCS2, FSAF1, KLC2, ATG13, KIF18B, COQ7, PSMC4, PDE12, CDK4, H2AX, SOWAHC, COX6C, PNPT1, UBE2L3, PMVK, WDTC1, TM9SF4, CHMP7, DPPA2, COX19, MCM3, UNC45A, 729574,
HSD17B12, CEP135, ASF1B, AGAP5, ARGFX, UPF3A, TELO2, WASHC5
